Set: CSK
Organism: Homo sapiens
Source: Harmonizome dataset LINCS L1000 CMAP CRISPR Knockout Consensus Signatures
Set type: gene perturbation
Association: gene-gene associations by differential expression of gene A following perturbation of gene B
Measurement: gene expression by L1000 assay
c-src tyrosine kinase.  (NCBI Entrez Gene Database, 1445)
Link: https://ncbi.nlm.nih.gov/gene/1445

Increased expression (250):
CXCL14, GAPDH, LSM5, FABP5, TM4SF1, ARHGAP29, RGS2, COX7A2, TIMM17B, SELENOW, XPO7, PLK1, MALL, MAP7, CGRRF1, ABCA8, LPAR1, TFPI, MTUS1, HERPUD1, C1QB, PWP1, AREG, MRPL19, TARP,
IGF2BP3, DCUN1D4, CNIH4, PFDN4, SNRPG, SLIRP, PLAAT3, CD320, DEPP1, RPL36, S100A10, CLTB, ADIRF, CHN2, CCL21, GAB2, RNASE1, ATP5MG, COL15A1, HSPA1A, TPD52, SNRPD2, CLEC3B, CHGB, MGP,
ADGRG6, RAD51C, ATP5MJ, PDLIM1, PDHX, SPARCL1, CD93, RTN2, AQP1, UXT, TIMM8B, CHMP2B, ATF3, PRSS3, COX7B, LYPLA1, TPRKB, F13A1, H1-2, RPS26, PTGDS, SGPP1, AGR2, PEX2, NDUFB3,
SH3GLB1, VPS72, LGALS3, VWF, ADRA2A, C1QA, H2AC25, APOD, TXNL4A, MRPS33, MCTS1, RRS1, NRN1, NDUFB6, LAGE3, TAGLN, DNAJC6, ITIH5, ELOC, NDUFB1, NTAQ1, UPP1, CXCL13, UQCRQ, PLIN2,
ASNSD1, FEZ2, EIF3H, ZBED2, JCHAIN, CRABP1, ELF5, HILPDA, VAMP8, ZNF586, PPP1R16B, SYT1, SPINK2, LXN, P2RY14, LSM3, NPY1R, JADE3, RFTN1, MRPL39, MTIF2, TNFRSF17, ANK2, RAP1GAP2, LGALS1,
HSPA2, RIOX2, ADAMTS1, RELB, FAM30A, CMAHP, FAR2, ATP5PB, ACAT1, FABP4, RAPGEF5, TCEA1, APIP, ENPP2, FUT8, TUBB2B, MEN1, CLDN10, SLC26A3, SPATS2L, MRPS11, CNOT4, CD59, CD163, COCH,
ALOX15B, CA4, SKIC8, CRYBG1, AKT3, POLR1D, VAPA, PRDX4, KLK7, KLHL7, ST6GALNAC5, F2RL1, S100A7, DYRK4, MB, PCNA, LAMTOR3, CYTL1, TMEM70, RAB33A, EFHD1, ARHGDIB, RPP40, PLS3, CLIC5,
NDUFAB1, TRAPPC4, ACP1, ENPEP, H2AC6, RGS5, ZNHIT3, JPT1, LYRM1, TBX2, CTNNAL1, NFU1, EDN3, CCL14, UQCR11, GTF2E1, COMMD3, THBD, SNAP25, DCTN4, SST, HSBP1, AMZ2, COPS5, ATP5F1C,
CAB39, DAXX, C1orf54, MRPL13, COL3A1, GPR171, METTL5, SLC20A1, GAL, CCDC90B, STX18, TMEM135, VAMP5, TCIM, RPL35A, MRPL46, LAMP5, OLA1, MAB21L2, C1orf115, DMAC2L, MDFIC, GMFG, XBP1, SLC35G2,
ASRGL1, RPL39L, DKK1, CDC123, RTCA, ATRAID, RALB, ACTA2, HPRT1, CXCL5, KLK10, LUM, ACKR1, IL33R, CCNG2, CASP10, VDAC2, EIF3E, OSGIN2, CLDND1, INHBB, GIMAP6, SLC2A5, FASTKD3, ALKBH1

Decreased expression (250):
CHI3L1, TGFBI, LYZ, PCP4, CES1, BCHE, RPS4Y1, TRIB2, IFI44L, CFB, ALDH2, IRF9, PDIA3, PIK3R1, BEX1, FHL1, LEF1, AHSG, APOA2, MX1, AUTS2, PRUNE2, SERINC5, ROBO1, DYNC1LI2,
CDK14, POLR2D, CD52, AZGP1, TM9SF3, AP1S2, HNMT, ALB, KLF2, CSK, AQP9, PID1, NAV2, PLPP3, PER2, ABHD2, BLNK, BPIFA1, EIF5A, FCER1A, ORM1, F5, DENND2B, ISG15, IFI6,
ENC1, RAB14, ABCC1, NKX3-1, COL11A1, GSDME, LGR5, ACKR3, NPM3, SORBS2, HMGCS2, ABCC3, SEMA3C, BASP1, FGG, G0S2, SH3BGRL, IRS2, STK38, PENK, COG7, CYP2E1, CNPY3, SERPINE2, IL7R,
NFATC3, MLPH, CYP4F3, VEGFA, PPIB, APOC1, HERC6, CST3, CD9, USP18, CAMKK2, SPOCK1, ID2, APOB, NCAM1, CYP4B1, ZBTB38, ITIH3, FBN2, SLC38A1, LYST, CD83, ZNF264, ZFP36L1, ACADVL,
CCL20, POR, SIRPA, HSD17B6, NMU, RCBTB1, FGA, HNRNPA0, AKR1C2, TIMP3, NQO1, CKAP4, MUC5AC, SLC35D1, LYN, F3, RHOB, CYBB, GCLC, APOC2, MSMB, AMBP, PAX5, COL9A2, RXRA,
CLEC7A, LTB, TFF1, APOC3, SERPIND1, PER3, ITIH2, CDC42EP3, TIMM22, NUSAP1, KDM5D, SAA4, IL1RN, TMPRSS4, CXADR, KANK1, CYP2C8, INSIG1, KRAS, CTSB, NUCKS1, ASGR1, TM7SF3, WNT5A, ERBB3,
ABAT, ZNF318, SERPINA1, FGR, ZMYM2, OCRL, ERAP1, GPX3, SCGB2A1, DIPK1A, ADH1A, SPRED2, RRBP1, SEC14L2, RAPSN, MN1, DDX60, RTN1, TNC, MX2, ATP2A3, KLF9, ZKSCAN1, GPX1, HLA-DQA1,
EPAS1, IDH1, LY6E, S100A4, EIF1AY, RASGRP1, GSAP, SERPINC1, ADGRG1, BAX, G3BP1, PRTN3, IFI44, HP, CEACAM6, VASP, CCNB1, TGM2, EXPH5, MICAL1, CYP27A1, WFDC2, ATP2B4, S100A8, EPHA3,
SLCO1B3, C8A, DHFR, APMAP, USP7, DUSP1, CYP39A1, FGFR3, ZNF331, BST2, ALDH3A2, P4HB, GRAMD4, APLP2, HGD, GANAB, GABBR1, SHB, NCOA3, OAS2, ITGAM, ELP1, ACTN1, VDAC1, CD44,
HPR, SRD5A1, RAD23B, ANG, PSCA, VTN, LCN2, CFHR2, USP14, ASGR2, IFIT1, EPHX1, PIR, TXNIP, VPREB3, NUDT15, GNPTAB, ENO2, PLOD2, DENND5A, ID1, CXCL8, CELSR2, NADK, CYTH1
